# BRD-K72414522_AZD-5438_HS578T_24_h_3.33_um

Organism: Homo sapiens
Source: Harmonizome dataset LINCS L1000 CMAP Signatures of Differentially Expressed Genes for Small Molecules
Set type: small molecule perturbation
Association: gene-small molecule associations by differential expression of gene following small molecule perturbation
Measurement: gene expression by L1000 assay

Increased expression (107):
- ASS1 (argininosuccinate synthase 1)
- GNAI1 (G protein subunit alpha i1)
- NOLC1 (nucleolar and coiled-body phosphoprotein 1)
- ZNF195 (zinc finger protein 195)
- ANK2 (ankyrin 2)
- UGT2B28 (UDP glucuronosyltransferase family 2 member B28)
- CPVL (carboxypeptidase vitellogenic like)
- BCL11A (BCL11 transcription factor A)
- ACKR3 (atypical chemokine receptor 3)
- FGFR2 (fibroblast growth factor receptor 2)
- S100A9 (S100 calcium binding protein A9)
- C1orf116 (chromosome 1 open reading frame 116)
- HMOX1 (heme oxygenase 1)
- HBEGF (heparin binding EGF like growth factor)
- TGFA (transforming growth factor alpha)
- F13A1 (coagulation factor XIII A chain)
- IL6R (interleukin 6 receptor)
- MSLN (mesothelin)
- PRR7 (proline rich 7, synaptic)
- CXADR (CXADR cell adhesion molecule)
- ZNF91 (zinc finger protein 91)
- PPIG (peptidylprolyl isomerase G)
- RNMT (RNA guanine-7 methyltransferase)
- CD1E (CD1e molecule)
- RARRES2 (retinoic acid receptor responder 2)
- EGFL6 (EGF like domain multiple 6)
- PPIF (peptidylprolyl isomerase F)
- GPC3 (glypican 3)
- BRD4 (bromodomain containing 4)
- AMPD3 (adenosine monophosphate deaminase 3)
- CDCP1 (CUB domain containing protein 1)
- CD9 (CD9 molecule)
- PDZK1IP1 (PDZK1 interacting protein 1)
- TRPS1 (transcriptional repressor GATA binding 1)
- TMEM97 (transmembrane protein 97)
- AK4 (adenylate kinase 4)
- COASY (Coenzyme A synthase)
- COL11A1 (collagen type XI alpha 1 chain)
- MXRA5 (matrix remodeling associated 5)
- CXCL14 (C-X-C motif chemokine ligand 14)
- PTPRO (protein tyrosine phosphatase receptor type O)
- GPX3 (glutathione peroxidase 3)
- GRB7 (growth factor receptor bound protein 7)
- SPON1 (spondin 1)
- COL9A2 (collagen type IX alpha 2 chain)
- DYRK3 (dual specificity tyrosine phosphorylation regulated kinase 3)
- HOPX (HOP homeobox)
- CNPY3 (canopy FGF signaling regulator 3)
- SPRR1B (small proline rich protein 1B)
- AIF1 (allograft inflammatory factor 1)
- PNP (purine nucleoside phosphorylase)
- AKAP8 (A-kinase anchoring protein 8)
- RBBP6 (RB binding protein 6, ubiquitin ligase)
- KCTD12 (potassium channel tetramerization domain containing 12)
- BHLHE41 (basic helix-loop-helix family member e41)
- CCNB1IP1 (cyclin B1 interacting protein 1)
- BLNK (B cell linker)
- PLEKHF2 (pleckstrin homology and FYVE domain containing 2)
- 1060P11.3
- HDAC9 (histone deacetylase 9)
- S100A8 (S100 calcium binding protein A8)
- UQCRH (ubiquinol-cytochrome c reductase hinge protein)
- GUCY1A1 (guanylate cyclase 1 soluble subunit alpha 1)
- ZC3H15 (zinc finger CCCH-type containing 15)
- HSPA6 (heat shock protein family A (Hsp70) member 6)
- RBM47 (RNA binding motif protein 47)
- CCND1 (cyclin D1)
- POLR1C (RNA polymerase I and III subunit C)
- CCL20 (C-C motif chemokine ligand 20)
- SCNN1A (sodium channel epithelial 1 subunit alpha)
- DNAJB1 (DnaJ heat shock protein family (Hsp40) member B1)
- DNTTIP2 (deoxynucleotidyltransferase terminal interacting protein 2)
- SERPINF1 (serpin family F member 1)
- GATA3 (GATA binding protein 3)
- DUSP6 (dual specificity phosphatase 6)
- RAB4A (RAB4A, member RAS oncogene family)
- RIOK3 (RIO kinase 3)
- CRABP1 (cellular retinoic acid binding protein 1)
- KCNJ2 (potassium inwardly rectifying channel subfamily J member 2)
- TICAM1 (TIR domain containing adaptor molecule 1)
- ARL4C (ARF like GTPase 4C)
- CES2 (carboxylesterase 2)
- BAG5 (BAG cochaperone 5)
- BEX4 (brain expressed X-linked 4)
- RSL1D1 (ribosomal L1 domain containing 1)
- GLS (glutaminase)
- RNASE6 (ribonuclease A family member 6)
- JMJD6 (jumonji domain containing 6, arginine demethylase and lysine hydroxylase)
- SOX9 (SRY-box transcription factor 9)
- RBCK1 (RANBP2-type and C3HC4-type zinc finger containing 1)
- TMEM45A (transmembrane protein 45A)
- HSPH1 (heat shock protein family H (Hsp110) member 1)
- DHCR24 (24-dehydrocholesterol reductase)
- MARCHF1 (membrane associated ring-CH-type finger 1)
- DUSP7 (dual specificity phosphatase 7)
- XIST (X inactive specific transcript)
- MUC16 (mucin 16, cell surface associated)
- SCG5 (secretogranin V)
- RXYLT1 (ribitol xylosyltransferase 1)
- EIF2S1 (eukaryotic translation initiation factor 2 subunit alpha)
- MSMO1 (methylsterol monooxygenase 1)
- MAF (MAF bZIP transcription factor)
- TSPAN7 (tetraspanin 7)
- NDRG1 (N-myc downstream regulated 1)
- FRZB (frizzled related protein)
- MGAM (maltase-glucoamylase)
- DACH1 (dachshund family transcription factor 1)

Decreased expression (108):
- ABCA8 (ATP binding cassette subfamily A member 8)
- AK1 (adenylate kinase 1)
- AKAP7 (A-kinase anchoring protein 7)
- ALDH1A1 (aldehyde dehydrogenase 1 family member A1)
- AMIGO2 (adhesion molecule with Ig like domain 2)
- ANXA1 (annexin A1)
- ANXA2 (annexin A2)
- ANXA3 (annexin A3)
- APOBEC3B (apolipoprotein B mRNA editing enzyme catalytic subunit 3B)
- ARHGEF12 (Rho guanine nucleotide exchange factor 12)
- ASPM (assembly factor for spindle microtubules)
- ATF5 (activating transcription factor 5)
- AURKA (aurora kinase A)
- BASP1 (brain abundant membrane attached signal protein 1)
- BLMH (bleomycin hydrolase)
- BMERB1 (bMERB domain containing 1)
- BNIP3L (BCL2 interacting protein 3 like)
- BTG1 (BTG anti-proliferation factor 1)
- C6orf62 (chromosome 6 open reading frame 62)
- CADM1 (cell adhesion molecule 1)
- CAST (calpastatin)
- CAV1 (caveolin 1)
- CAV2 (caveolin 2)
- CCNB2 (cyclin B2)
- CDC20 (cell division cycle 20)
- CDC42 (cell division cycle 42)
- CDKN1A (cyclin dependent kinase inhibitor 1A)
- CENPF (centromere protein F)
- CIRBP (cold inducible RNA binding protein)
- COL5A1 (collagen type V alpha 1 chain)
- COL5A2 (collagen type V alpha 2 chain)
- CSRP1 (cysteine and glycine rich protein 1)
- CXCL12 (C-X-C motif chemokine ligand 12)
- DAPK1 (death associated protein kinase 1)
- DEPP1 (DEPP autophagy regulator 1)
- DLGAP5 (DLG associated protein 5)
- DMD (dystrophin)
- FOXO1 (forkhead box O1)
- FSCN1 (fascin actin-bundling protein 1)
- FSTL1 (follistatin like 1)
- FYN (FYN proto-oncogene, Src family tyrosine kinase)
- GALNT10 (polypeptide N-acetylgalactosaminyltransferase 10)
- GAS1 (growth arrest specific 1)
- GRB10 (growth factor receptor bound protein 10)
- GSTM3 (glutathione S-transferase mu 3)
- GSTP1 (glutathione S-transferase pi 1)
- GTPBP8 (GTP binding protein 8)
- HLA-B (major histocompatibility complex, class I, B)
- HLA-F (major histocompatibility complex, class I, F)
- HMMR (hyaluronan mediated motility receptor)
- HOXB7 (homeobox B7)
- HOXC6 (homeobox C6)
- ID1 (inhibitor of DNA binding 1)
- ID2 (inhibitor of DNA binding 2)
- ID4 (inhibitor of DNA binding 4)
- IFI35 (interferon induced protein 35)
- IFRD2 (interferon related developmental regulator 2)
- IGHM (immunoglobulin heavy constant mu)
- JAK1 (Janus kinase 1)
- JPT1 (Jupiter microtubule associated homolog 1)
- KIF20A (kinesin family member 20A)
- KIF23 (kinesin family member 23)
- KIF4A (kinesin family member 4A)
- KLF2 (KLF transcription factor 2)
- LAMA3 (laminin subunit alpha 3)
- LAMA4 (laminin subunit alpha 4)
- LAMB1 (laminin subunit beta 1)
- MARCKSL1 (MARCKS like 1)
- MCAM (melanoma cell adhesion molecule)
- MTHFD2 (methylenetetrahydrofolate dehydrogenase (NADP+ dependent) 2, methenyltetrahydrofolate cyclohydrolase)
- MYO10 (myosin X)
- NBN (nibrin)
- PBK (PDZ binding kinase)
- PCM1 (pericentriolar material 1)
- PDCD4 (programmed cell death 4)
- PDLIM5 (PDZ and LIM domain 5)
- PEX11A (peroxisomal biogenesis factor 11 alpha)
- PFN2 (profilin 2)
- PLK1 (polo like kinase 1)
- PON2 (paraoxonase 2)
- PON3 (paraoxonase 3)
- PRC1 (protein regulator of cytokinesis 1)
- PSMB8 (proteasome 20S subunit beta 8)
- PTTG1 (PTTG1 regulator of sister chromatid separation, securin)
- RDX (radixin)
- RHOBTB3 (Rho related BTB domain containing 3)
- RTN3 (reticulon 3)
- SMC4 (structural maintenance of chromosomes 4)
- SOX4 (SRY-box transcription factor 4)
- SPC25 (SPC25 component of NDC80 kinetochore complex)
- SPP1 (secreted phosphoprotein 1)
- SRC (SRC proto-oncogene, non-receptor tyrosine kinase)
- STAT1 (signal transducer and activator of transcription 1)
- STMN1 (stathmin 1)
- TCF12 (transcription factor 12)
- TCIM (transcriptional and immune response regulator)
- TCN1 (transcobalamin 1)
- TGFBR2 (transforming growth factor beta receptor 2)
- TMEM50A (transmembrane protein 50A)
- TOP2A (DNA topoisomerase II alpha)
- TPM1 (tropomyosin 1)
- TPX2 (TPX2 microtubule nucleation factor)
- TUBB (tubulin beta class I)
- TUBB3 (tubulin beta 3 class III)
- TUBB4B (tubulin beta 4B class IVb)
- VPS13C (vacuolar protein sorting 13 homolog C)
- WNT5A (Wnt family member 5A)
- WWTR1 (WW domain containing transcription regulator 1)
